# DGKD

Organism: Homo sapiens
Source: Harmonizome dataset LINCS L1000 CMAP CRISPR Knockout Consensus Signatures
Set type: gene perturbation
Association: gene-gene associations by differential expression of gene A following perturbation of gene B
Measurement: gene expression by L1000 assay

diacylglycerol kinase, delta 130kDa. This gene encodes a cytoplasmic enzyme that phosphorylates diacylglycerol to produce phosphatidic acid. Diacylglycerol and phosphatidic acid are two lipids that act as second messengers in signaling cascades. Their cellular concentrations are regulated by the encoded protein, and so it is thought to play an important role in cellular signal transduction. Alternative splicing results in two transcript variants encoding different isoforms. [provided by RefSeq, Jul 2008] (NCBI Entrez Gene Database, 8527)

Increased expression (248):
GRB7, PCNA, CYP1B1, CANT1, MSMB, CRISP3, PCOLCE2, SOX9, TRIB2, APOD, TPM2, GEM, SRGN, JAG1, GALNT3, SLC22A4, LGALS3, PDZK1IP1, TM4SF1, BLVRB, AGR2, DPP4, CPA3, DEPP1, CLU,
TOB1, CCL5, TMC5, RARRES1, CELSR1, HBD, PRG2, TOM1L1, PLA1A, CSRP3, PSMD3, SLC44A4, NME4, PRTN3, AHSP, DAXX, H2BC5, CRYBG1, SPR, SLC38A6, PTK2, CSNK2A1, TPSAB1, FXYD2, PHB1,
H2BC9, CDKN2A, S100A9, CST7, PODXL, SLC3A1, COPS7A, PDZK1, HDAC9, GNPTAB, HSPB1, ITGA3, LXN, SLC35F2, ELANE, TNIP1, PCK1, OGFOD3, ABCC4, DEGS1, CITED2, SPRED2, NFE2, CDC42EP3, CDS2,
NEDD9, NSFL1C, MED22, PSMF1, CX3CL1, SORBS1, NTS, ZNF217, XK, KANK1, KCNN4, SNRPB, PHLDA2, SIK1, VGLL4, YBX3, TMX4, EMC3, P4HB, HSPA1A, FAM222B, CYP27B1, H2AC25, CDK14, CUTA,
SLC4A1, LYPD1, INPP4B, GALNT14, RGS1, CREB3L1, TBC1D31, XBP1, BPGM, SEMA3F, ACE2, KAT7, CYP4B1, HAT1, HOXB7, ACTG2, NKG7, KAT2B, SORBS3, E2F2, GYPC, FOXK2, DHRS11, MMP10, INAVA,
SCGB1A1, RETREG3, CLTA, MSLN, ACP3, NUDT9, SMC1A, PSPC1, PCGF2, ORC1, SOCS2, ABI2, MUC16, TM9SF3, PGC, AMZ2, CHRDL1, AGTR1, TCN1, KLF1, RBM38, HGS, H2AC8, CRNKL1, TRIM2,
MUC5AC, ACLY, COCH, HOXB2, NPY1R, IDO1, GSDMB, SIRT7, EPB42, IRF8, CALML5, COL4A1, TCIM, LCP1, PGAP3, SYNE2, TIMP4, RABEP2, BBOX1, ZMYM2, KLK2, GPX3, ATOX1, KL, BLTP2,
HCRT, TENT5C, DEFB1, FLNA, PSPH, PRR4, FKBP11, DDIT3, CLDN10, TMEM131, PCTP, PTPRK, CTSC, SH3BGRL, PLN, REG1A, TLK1, TNFAIP8, NOP56, AZU1, AMDHD2, ODC1, GPATCH8, ALAS2, KRT81,
MMP1, JMJD6, AKAP12, PEX6, MCAM, UCHL1, CETN2, TUBA1A, DCXR, PRSS21, ETNK1, PIP4K2C, NME3, TBC1D8, HSPA6, SLC27A2, POF1B, GULP1, MYH11, CYBC1, ALKBH1, RSAD1, SPOP, WT1, VOPP1,
ARL4A, PSMD11, MAP4K4, GPRC5C, B4GALT5, PKD2, ABCG1, SLURP1, RRAD, FHOD1, SOAT1, SLC15A2, JCHAIN, RNASE2, SEZ6L2, ARID5B, AQP3, RBPMS, RFC2, MPO, OFD1, NSDHL, TSEN2

Decreased expression (248):
PEG3 DLK1 GNAS RTN2 TIMP3 HACD3 STMN2 LIMCH1 MXRA5 CCNB1 PTGER4 VSNL1 CPE MT1E NR1D2 HMGCS1 ID1 NCAM1 PSD3 ZMIZ1 PCP4 ABAT PLA2G2A SCG5 KIF1A
ACKR3 MYBPC1 ABLIM1 CPS1 SLC38A1 NELL2 SCGB1D2 NMU PRDX2 COL14A1 TMEM176B DCN TNNC1 DHRS2 SC5D GTPBP8 ISLR SORD DSP EPB41L4B TTN NAMPT LPAR1 ACTA1 NRN1
SORL1 RYR1 PKIA MYOT SELENOP S100P DLD STC2 OPHN1 PCSK6 HMGCS2 CLEC7A ZWILCH PTN FXYD1 CX3CR1 SLC7A11 MAOA CADM1 RETREG1 EGR2 GBP1 MYL1 REEP1 CD302
GCH1 ANK2 MB BTBD3 GAS7 SERPINF1 AMOTL2 MAGEA3 TNNC2 AHR SCUBE2 NIT1 KRT19 EIF5A FGF9 ARID4A ARHGAP32 TMEM41B FPR1 CCP110 GATM CEMIP GPC3 NEFM SERPINA3
KLHL41 DNAJB6 PRKACB IFI27 IFRD2 NTRK2 TAGLN3 DOCK9 RFC5 HS3ST1 PTPRD CFI KLF7 THBS4 LGR5 TPD52 TRIB3 CLDN7 PPIF ASPN RBFOX1 CKM HPGD KYNU ALCAM
LUM CCL4 STAT1 TMEM176A BEX4 ADAM10 CD14 FBLN5 PLEKHB1 ACTC1 CYB5R2 CTNND1 SLCO1B3 MLLT3 PBK ZFPM2 ADD3 SFRP4 SERPINI1 ALOX5 QKI NEBL MFAP5 CDA GPSM2
KCNS3 AKR1C2 GPNMB PCDH17 CALCA PEG10 SYNDIG1 ABHD6 SCD MYL2 ELAVL4 MYL11 TNNI2 ZIC1 EMP1 FNBP1 SELENOW DST SDC2 SLCO2B1 FAM171A1 IFITM1 SPIN1 MARCKS CRABP1
ETNPPL TSC22D2 RDX CSRP2 LEPR MMP2 AOPEP ANXA10 MAB21L2 KCNJ2 BEX3 ATP2A2 IRS1 COLEC12 RUNX1T1 SHTN1 MAPRE2 NDRG2 FIS1 MTUS1 UGT2B17 SGCD UGT2B28 CTSK SKP2
SERPINB8 MAP1B GREM2 ISG15 TPM3 CXCL8 FTH1 TNNI1 ARPC5 CEP57 GPR37 SLN FST DACT1 CHI3L2 NDN ETFA SCGB2A2 SLC17A6 FABP7 LYPLA1 SLIT2 SV2C PON3 MAPK6
PGAM1 ANGPTL2 GOLGA8A TENT5A H1-0 TOMM20 COMP NUSAP1 RNASET2 SLC26A3 CDH2 MT1M SCAMP1 NAV2 LGALS3BP SYT1 RPS6KA5 ZNF91 DLG1 HSD17B2 WSB2 TNNT1 EPHA3

Link: https://ncbi.nlm.nih.gov/gene/8527
